Organism: Homo sapiens
Source: Enrichr library LINCS L1000 Chem Pert Consensus Sigs
Set type: genes differentially expressed after treatment with a drug or compound
Resource: https://maayanlab.cloud/sigcom-lincs/#/Download

Up-regulated or higher (244):
ADA, ADD3, AGL, AGTR1, ALDH1A3, ALDH3A1, ALOX5, ANKRD49, ANPEP, APOA1, AQP3, ARHGEF3, ARPC5, ARPP21, ASAP2, ASS1, AUTS2, AZGP1, B3GALNT1, BABAM1, BCHE, BCL6, BEX1, BICD1, BUB3,
C1D, C1R, C3, C7, CCNB2, CD40, CDH2, CDH6, CDK6, CDKN2C, CEMIP, CFB, CFI, CHI3L1, CHODL, CLGN, CLIC1, CLIC4, CNOT4, COCH, COL4A5, COLEC11, CP, CPB1, CTNND1,
CTPS2, DAAM1, DCK, DCTN3, DHCR24, DLGAP5, DLK1, DUSP22, EIF5, ELOVL2, ELOVL6, ERAP2, EXTL2, FABP5, FABP6, FAM111A, FANCL, FBXO11, FBXO21, FBXO5, FBXO9, FGFR3, FILIP1L, FIS1, FKBP1B,
FUT8, GALNT14, GALNT3, GATM, GCH1, GGH, GMDS, GRHPR, GRIA2, GSTA4, GTPBP8, GUCY1A1, GZMB, HMGN3, HMGN4, HOMER2, HSD11B1, HSD17B6, ID4, IGFBP2, IL11RA, IL1R1, INPP5A, INSIG2, ITFG1,
ITGAV, ITGB1BP1, ITGB4, JUP, KANK2, KCNK3, KLK10, KLK5, KLK6, KLK7, KRT19, KRT7, LAMP5, LANCL1, LDB2, LEF1, LEPR, LEPROT, LGALS3BP, LGR4, LMBRD1, LMO2, LYPD1, LYZ, MAGEA12,
MAGEA3, MAGEA6, MEIS1, MGP, MGST2, MINPP1, MMD, MMP10, MNS1, MRPL19, MSLN, MSMB, MSMO1, MUC16, MUC5AC, NAB1, NDC80, NMU, NPY, NPY1R, NR2F6, NSL1, NTS, NUP153, NUP85,
OBSL1, PAX5, PBK, PELI2, PEPD, PHTF2, PIN1, PLA2G2A, PLAT, PLCB1, PLCXD1, PPBP, PPP2R5C, PRKCI, PRPS1, PSCA, PSMB8, PSMB9, PSMD10, PTGER2, PTPN13, QPRT, RAB8A, RBP1, RDH14,
RGS4, RHOBTB3, ROBO1, ROCK2, RPA3, RRM2, RRS1, S100A2, S100A8, S100P, SACS, SELENOT, SERPINA1, SERPINA5, SERPING1, SFRP1, SHOX2, SLC12A2, SLC2A1, SLC2A10, SLC30A1, SLPI, SMAD6, SMC1A, SMYD2,
SORD, SPRY2, SPRY4, SST, STAR, STIMATE, STON1, STUB1, TACSTD2, TAF15, TARBP1, TARP, TBCC, TCF12, TCF4, TCN1, TDO2, TFRC, TGFBI, TIMM9, TM4SF1, TMEM14A, TMEM267, TMEM59, TMT1A,
TNFSF10, TRIB2, TRIM29, TRMT61B, TSC22D1, TSPAN13, TSPAN8, TUBB, TXNDC15, TXNDC9, UGT2B28, UNC50, UTP3, VDAC1, VPS13C, VRK2, WASF1, WT1, ZMYM3

Down-regulated or lower (245):
ABCG1, ABHD3, ADAM8, ADAMDEC1, ADGRG6, AGPAT2, AGR2, AHCYL1, AHCYL2, ALDH1A1, ALDH4A1, APOBEC3B, APOD, AQP8, ARG2, ASPN, ASRGL1, ATP5MC2, ATP6V0A4, ATP6V1D, BAD, BASP1, BLNK, BMP2, BOP1,
BPI, BSG, BTNL8, CA12, CA2, CA4, CALML4, CAMK2N1, CAPG, CAPN2, CBX6, CCN1, CCN2, CD177, CD1D, CD44, CD52, CDA, CDC25B, CDH17, CDKN1A, CEACAM1, CEACAM7, CGA, CHP1,
CIAO3, CKAP4, CKB, CKM, CLCA1, CLDN8, CLNS1A, COL5A2, CPT1A, CRELD2, CRK, CS, CTNND2, CX3CR1, CYBB, DAB2, DDX3Y, DENND5A, DKK1, DLD, EDF1, EDN3, EEF1D, EIF1AY, EIF3L,
ENAH, EPB41L3, EPHA4, FBP1, FGF9, FGFR1, FKBP1A, FOSL1, FYB1, GAA, GADD45B, GCG, GEM, GLTP, GNG11, GOLM1, GPRC5A, GRINA, GSTM3, GUCA2A, GUCA2B, HERPUD1, HLA-B, HMG20B, HMOX1,
HNRNPH1, HOXB6, HOXB7, HPS4, HSD11B2, HSF1, HSPA2, IMPA2, INSR, ITGA5, KCNJ16, KCNJ2, KCTD12, KDM5D, KLF4, KLHL21, LEFTY1, LGALS2, LRIG1, LRRC19, LSM5, LST1, LTBP3, MALL, MAOB,
MBOAT7, MCL1, MEP1A, MFNG, MGAM, MGLL, MKRN1, MLLT3, MMP12, MRPS2, MS4A12, MSX1, MT1E, MT1F, MT1G, MT1H, MT1HL1, MT1X, MT2A, MTMR11, MTUS1, MUC13, MUC4, MYB, MYH9,
NAV2, NBPF10, NFATC3, NKX2-1, NR3C2, NRCAM, NRIP3, NTRK2, NUPR1, NVL, NXN, OAT, OPLAH, PACSIN3, PADI2, PAEP, PAK1, PBLD, PCDH9, PCSK1N, PDP1, PDZD8, PHGDH, PHLDA2, PIP5K1B,
PLA1A, PLAC8, PLBD1, PLCE1, PLD3, PLEKHB1, PLPP2, PMM1, PNMA1, PNMA2, PNMT, POSTN, PRG2, PTPA, RASSF4, RBM47, RGS1, RGS10, RNASE2, RNASE3, RNASE6, RPS4Y1, RRP12, RUBCNL, S100A10,
SAT1, SCPEP1, SCUBE2, SELL, SEMA3C, SET, SF3A2, SFTPB, SH3BGRL, SHTN1, SLC26A3, SLC3A1, SLC6A8, SMAGP, SPAG7, SPINK1, SPINK2, SPINK5, SQSTM1, STXBP2, TAF10, TBL1X, TKT, TMC5, TNNC1,
TOB2, TOX3, TPD52, TRIP6, TRPM4, TSPAN3, TTC39A, TUBB2B, TXN, UGT2A3, USH1C, VIM, VPS28, VTCN1, WSB1, YWHAE, ZBTB16, ZFP36, ZG16, ZNF281

Gene list: Pergolide
